Organism: Homo sapiens
Source: CM4AI KOLF21J CRISPRi Gene Perturbation Atlas, Harmonizome

Up-regulated genes (225):
ABCD2, ACER1, ADRA1B, AGTR1, ALPG, ANGPTL8, ANK1, ANKRD55, AP5Z1, APBB1IP, ARHGAP11A, ARHGAP15, ARHGAP36, ARR3, ARRDC5, ASNS, ATP1A4, ATP2A1, AZGP1, B3GALT9, BAHCC1, BCO1, BHLHA9, BID, BPIFC,
CAMK2B, CATIP, CCDC148, CCDC154, CCDC27, CD68, CD80, CDKN2B, CELF1, CFAP53, CFHR4, CHODL, CHRNA10, CHRNA9, CHST5, CIMAP1B, CIMIP1, CLEC18B, CLEC1A, CLEC20A, CLU, COL6A3, COPZ2, CPA5, CPSF4L,
CROCC2, CTRB1, CYP4B1, DDX23, DEPP1, DNAAF6, DOK7, DPPA4, EFCAB3, ELAVL4, EMP1, ENHO, ENPP3, EPB42, EPX, ESYT2, ETV1, EVI2A, F2RL3, FAM162B, FAM167B, FAM171A1, FBRS, FGF10, FOLR3,
FOXE1, G6PD, GAD2, GALNT3, GATA4, GDF10, GJA10, GLUD2, GOLGA8T, GPR6, GPR85, H2AC19, HMGB3, HSPA1L, HTR2A, IL5, IMPG1, IRX1, ITGA10, ITK, ITPKA, KLF2, KLK6, KLRF1, KRT3,
LDHAL6B, LEFTY2, LGALS2, LILRA6, LOC124904411, LPA, LRRC3, LRRC57, MAGEA2B, MAP3K19, MAP3K7CL, MEOX1, MFSD12, MINDY4B, MPPED1, MR1, MS4A4A, MSH6, MYADML2, MYH13, MYH6, MYOZ2, NDUFB9, NEDD4L, NFAM1,
NFILZ, NHLRC4, NICN1, NIM1K, NIPAL4, NKX6-2, NLRC3, NPIPB7, NUTM2D, OC90, OGT, OLFM4, OR10A4, OR2T8, P3H4, PAGE4, PCDHA7, PDC, PDE7B, PDRG1, PENK, PKD1L1, PMIS2, POLR1G, PON1,
PPEF2, PPP1R2C, PPP2R1B, PRICKLE2, PRSS21, PRSS37, PTGIR, PTH2, PTPN1, PXT1, QNG1, RANBP9, RDH13, RGS4, ROM1, RPL39L, SACK1B, SELENON, SERBP1, SERPINB10, SERPINB9, SKIC3, SLA, SLC22A13, SLC22A8,
SLC23A3, SLC25A31, SLC35D4, SLC5A8, SLC6A4, SLC7A13, SLX1B, SMG8, SMLR1, SMNDC1, SNU13, SNUPN, SNX1, SOWAHA, SPATA31H1, SPP1, SPRYD4, SRMS, ST6GALNAC2, STMN2, STOX2, SYCP2, TAS2R3, TBC1D10C, TBX3,
TBXAS1, TCEAL9, TGM7, TLR8, TM4SF20, TMEM121, TMEM132D, TMEM132E, TMEM74, TMIE, TMIGD2, TMPRSS12, TMPRSS13, TMPRSS4, TOPAZ1, TRAF1, TRMU, TRPV3, TUBB6, UNC45B, URGCP, VWA7, ZNF479, ZNF485, ZNF836

Silenced gene: RALGAPB
